Set: CPC006 SNGM 6H-bx-795-10.0
Species: Homo sapiens
Database: Enrichr library LINCS L1000 Chem Pert
Set type: genes differentially expressed after treatment with a drug or compound
Resource: https://clue.io/

Up-regulated or higher (110):
AAGAB, ABCD3, ABHD4, ABR, ACSL1, ADRB3, AGO2, AK2, ALDH6A1, APAF1, APEH, APOA1, APOOL, AQP1, ARHGAP33, ARID5B, ATOH1, ATXN10, AZI2, B4GALT4, BCAP29, BCAT1, BCKDK, BCL10, BCR,
BICC1, CAST, CBLB, CD6, CERS4, CETN1, CGREF1, CLDN7, CLN5, CMPK1, CPNE3, CTRB2, CYP2E1, DCUN1D4, DDX28, DICER1, DKFZP434A062, DNAH3, DOCK2, DOCK6, DTL, EDEM3, EHD1, EIF1AX, ELAVL2,
EMC7, EN1, ENC1, EPB41L3, ERG, ERLIN1, FAM234B, GLUL, GTF2H2B, HAVCR1, HES1, HNRNPA3, HNRNPL, ICA1, IDH3A, IER3, ITCH, ITGB4, KCNAB1, KCNJ1, KRT12, LDB3, LOC100508797, LONP2, LOX,
LYPLA1, MAPRE3, MYO10, NCAPD3, NKAPD1, NOP14-AS1, NR0B1, NR0B2, NUDT21, OPCML, PAX8, PGRMC1, PHKB, PLXND1, PSIP1, PTPN12, PTPN6, PTPRC, RAB27A, RAP1GAP, RBMXL2, RFNG, RNGTT, SGCB, STXBP1,
TACC2, TALDO1, TANC2, TBC1D1, TRIM13, UBAP2L, WASHC3, ZNF329, ZWILCH, ZWINT

Down-regulated or lower (94):
ZNF10, PRR16, HDAC6, TIAM1, ZNF79, INHBE, LRP3, SH3BP5, GCM2, FH, CDC14B, MEIS3P1, ASCL1, RREB1, OSGIN1, GPRASP3, KLHL22, RARB, KAT7, CTNND1, ISL1, FOXA2, DAB2, COPZ1, DUSP7,
CALCRL, SMNDC1, KHDRBS3, CENPQ, DCAF6, EPS8, ADAMTS7, NBR1, NPEPL1, MAP2K2, HOXD12, IKBKB, RPL18, PNLIPRP2, RASGRP2, RBM34, ZNF783, KCNJ5, COPE, LAMC3, CYLD, ZNHIT6, NCR3, PMP22, MSX1,
GABBR2, PLXNA1, PSMB10, CAPNS1, IL1B, THAP12, FOLR3, CDC16, GNG5, TRIB1, SPINK2, MTMR7, LRP10, PIGB, CALU, TMEM267, NCK2, GET1, ABCB6, FSD1, HTR3A, EDA2R, PRY, SLC3A2, PPP1R14B,
BRD4, ASGR2, IKBKE, PPP1R7, IREB2, CDC42BPA, RPA1, IDS, DLG1, NR2F6, ZNHIT2, SLC37A4, IGFBP1, TCEA2, KCNK5, BCAM, DNAH9, NRAS, CEBPB
